Gene set: TAB2
Species: Homo sapiens
Database: Harmonizome dataset LINCS L1000 CMAP CRISPR Knockout Consensus Signatures
Description: TGF-beta activated kinase 1/MAP3K7 binding protein 2. The protein encoded by this gene is an activator of MAP3K7/TAK1, which is required for for the IL-1 induced activation of nuclear factor kappaB and MAPK8/JNK. This protein forms a kinase complex with TRAF6, MAP3K7 and TAB1, and it thus serves as an adaptor that links MAP3K7 and TRAF6. This protein, along with TAB1 and MAP3K7, also participates in the signal transduction induced by TNFSF11/RANKl through the activation of the receptor activator of NF-kappaB (TNFRSF11A/RANK), which may regulate the development and function of osteoclasts. Studies of the related mouse protein indicate that it functions to protect against liver damage caused by chemical stressors. Mutations in this gene cause congenital heart defects, multiple types, 2 (CHTD2). Alternative splicing results in multiple transcript variants. [provided by RefSeq, May 2014] (NCBI Entrez Gene Database, 23118)
Link: https://ncbi.nlm.nih.gov/gene/23118
Set type: gene perturbation
Association: gene-gene associations by differential expression of gene A following perturbation of gene B
Measurement: gene expression by L1000 assay

Increased expression (250):
MAP7, PTK2, HSPA1A, SCGB2A2, ADIRF, PROM1, CXCL14, HOXC6, SLC26A2, GREM1, CCNA2, VAV3, ARHGAP29, KRAS, MFAP5, SLC38A1, CLU, ADAMTS1, TSPAN13, AMIGO2, ADCY9, MYBL1, CRY1, JMJD1C, PIP,
NR3C1, KRT14, TUFT1, GOLGA8A, HOXC10, HAUS3, MMP1, CCL19, INSM1, KANK1, TMEM243, TOB1, FABP4, AHR, ESR1, DYNLL1, PTGER4, AKAP8L, TGFBR3, TXNIP, FAM13B, TBC1D9, SIK1, PDCD4, ADH1B,
THBS1, USP7, ZNF83, KRR1, CDK17, KLF10, SWAP70, MKNK2, BBX, PAPSS2, RAPGEF5, BLNK, GNG11, ZNF652, NETO2, P2RX5, BRD2, EFHD1, ZNF331, NOTCH1, LAMB1, SLC31A2, CARD10, PAX5, RCAN1,
RABEP2, NFKBIE, PARP8, SIDT2, ADRB2, PENK, SEMA6A, SPOCK1, PLEKHF2, TES, LAMP5, IRAG2, ZNF329, SGK1, NTRK2, CSRP2, ZNF264, NNMT, SCAF11, SMURF2, ZBTB10, IRF7, CCN2, CEP57, MXRA7,
TMT1A, RND3, PLEKHM1, BTG1, CIAPIN1, RRAS2, APOLD1, CD72, CGA, OSBPL10, GUCY1A1, MBL2, SNAI2, PTP4A2, GUSBP3, PXDC1, NOTCH2NLA, AMOTL2, CHORDC1, DEPTOR, FHL1, MIR22HG, TNFAIP6, ZNF586, DAB2,
COL2A1, DDAH1, SMAD7, PLA2G7, MTCL1, LPAR1, TRIM8, MFAP3L, GNG12, ZNF304, COBLL1, MAPK13, PTS, STC2, CD52, TXLNA, CXCR4, CYP27B1, GAS1, SCGN, PRP4K, DEGS1, SYNE1, ZNF721, ATP8A1,
ADAMDEC1, TIMP3, CRYAB, ZCCHC2, MECOM, SCGB1D2, ZNF136, INTS13, IRX5, MED13L, PCK1, MEX3C, KCNJ15, LY6E, LONP2, CPB1, ABCG1, ZSCAN18, ZNF587, SETD6, APOD, SH3YL1, ZNF160, AGTR1, ZNF91,
XPNPEP1, KLRK1, CACNA1A, CREBBP, KLF2, LIMCH1, ZNF551, ASS1, AZGP1, ARHGEF18, ZBTB38, REEP1, RBM48, SLC20A1, RAP1GAP2, NAA15, LYN, ADIPOQ, ING3, VPS13C, EFR3A, PDPK1, FOXD1, WEE1, XYLT1,
MX1, TWF1, TRPS1, DNAJC2, PAN2, MEIS1, ABCB1, DNAJB14, IRF8, PELI1, IER5, IFT25, STAG3, IL7R, STAG2, PCLO, BIRC2, GOLGA8H, IFIT1, RAB11FIP1, ZNF468, CCL18, LSM5, AQP1, VCPKMT,
ATP2B1, GAREM1, GGA2, QKI, GPNMB, MOK, TAGLN, VIM, JMJD6, DPYSL2, WASF3, TWIST1, TIMM22, FBXW12, SNRNP70, ZNF165, PDZK1, SNF8, TSFM, ACKR3, AKAP9, PLAAT3, HAUS2, ASPA, SLC35D1

Decreased expression (249):
LCN2, ELANE, GLOD4, PI3, TADA2A, MS4A3, AKR1B10, S100P, CFI, MPO, SERPINB3, SERPINB9, GSTT1, PGD, ARID4A, ALOX5AP, KLK10, CCL20, MUC4, LAPTM4B, SPTSSA, CTSG, PXDN, EPHB2, KLK11,
S100A12, HACD3, SERPINB4, CEACAM6, CD200, H1-0, SELL, LGALS13, JCHAIN, ALOX5, ACP3, KRT1, S100A7, LTF, FGG, ITM2A, PIP4K2B, CAPZB, WFDC2, RALB, PRTN3, HYOU1, SERPINE2, JPT1, DUOX2,
ALDH2, SLC6A14, KLK8, LCP1, GPI, CD74, SLC2A3, S100A8, SERPINB1, AZU1, SCEL, MDK, GSTA4, DEFA4, DCHS1, MSRB2, NQO1, SCNN1A, SVIL, IRS2, CASP10, TSPAN8, TCN1, AURKB, CLC,
GANAB, DLK1, RNASE2, SPRR3, CTSB, CEMIP, DEFB1, PDZK1IP1, SMARCD3, ENO2, EIF2AK2, ADI1, MYH10, NHERF1, IL32, RNASET2, ALDH3B2, CSGALNACT1, PLBD1, FCGBP, KLK12, KYNU, IGFBP2, KLK6, S100A9,
CORO1A, NMU, GASK1B, LIF, DHCR7, ST6GALNAC2, PRDX2, HACD1, NFE2, HTRA1, EPAS1, GSTP1, CD99, TUBA4A, ANXA3, LGALS3, PKM, DDX11, FEZ1, KLK13, GUCY2C, NIPSNAP1, VPS72, EHBP1, AKAP12,
NTS, ENTPD1, CEACAM5, PIK3CD, WNT5A, KIFAP3, YWHAE, DENND2B, CTSH, ADIPOR2, PLEKHB1, BPI, AARS1, TNFSF4, CDA, HUWE1, NELL2, CP, SSR4, RAD23B, NQO2, LCP2, ARG2, LY6D, GATA2,
DHRS9, CLDN10, MSRB1, ACTB, GAPDH, GARS1, PSMB3, VAMP5, DLST, GYPC, HMGCL, CLDND1, CD55, PMM2, MUC5B, DCXR, NID1, AOC1, GCNT3, SLC16A1, PFKP, DHCR24, IMPA2, QPCT, TM6SF1,
LAPTM5, G6PD, TMEM176A, C1QTNF1, ITIH2, MAL, EDN3, CSRP3, AFP, TMPRSS11D, TST, RER1, COL1A2, NFE2L3, MALL, ATP6V0E2, SEMA3A, GDI2, TRIM16, UBE3C, RHOBTB3, DIRAS3, TMEM176B, RPN2, MNDA,
EREG, FCER1A, S100A14, ST6GAL1, ZDHHC4, HOXB6, RARRES2, MOXD1, IGLL1, BSCL2, FXYD5, CD53, DYNLT3, MT1E, IDH1, TLCD3A, HAL, HLA-DRB1, OLFM4, POR, KIF1B, ME2, GIMAP4, YME1L1, CRLF1,
PCGF2, FABP7, LTA4H, MBOAT7, CDH1, IFITM2, ALDH1A2, NDP, TMEM35A, ANXA6, TAF9B, CDC42, SLPI, ATP5F1B, BMP4, SELENOP, SEMA3B, CRELD2, MPP1, KLK7, CAST, TMOD1, PHB2, CLEC5A
